Organism: Homo sapiens
Source: Harmonizome dataset LINCS L1000 CMAP CRISPR Knockout Consensus Signatures
Set type: gene perturbation
Association: gene-gene associations by differential expression of gene A following perturbation of gene B
Measurement: gene expression by L1000 assay

Increased expression (250):
SSBP2, RRS1, GATM, JPT2, EFEMP1, DACH1, MAP7, ALDH7A1, GRIA2, IMPA2, AKR1C3, FGFR3, ANPEP, ACKR3, KRT19, ID4, PRKAR2B, SPINT2, IDH2, TMEM47, ALDH1A1, CHEK2, PTK2, PROM1, GNAS,
HILPDA, UCHL1, ADM, EMX2, HBB, OXA1L, DEPTOR, GALNT12, ZNF652, CRISP3, NDUFV2, EFHD1, PRPF4, AUTS2, H1-2, NFATC3, TFPI2, SCD, PTGS2, TMSB15A, FCER1A, CLU, SLC4A4, H2BC5, SERPINA1,
TPBG, B3GNT2, CD302, DCLK1, LRP2, ALCAM, PFN2, STC1, TBC1D1, NREP, FOLR1, BEX4, G0S2, COXFA4L2, SDC2, TMT1A, LPAR1, DEFB1, FNBP1L, CYB5A, AQP3, PKM, PAK1, GBE1, ARMC1,
PDGFD, CDH3, RCN2, HP, SELENOP, SMC1A, DCK, TBL1XR1, ESRP1, LEPR, CLDN10, TOB1, ASRGL1, CA2, S100A9, AGT, FHL1, CDS1, RTN1, SYNJ2, ERAP2, GCA, EGLN3, SFRP1, CST3,
PELI2, NRGN, MEIS1, MAP2K6, MYO5C, MECOM, MACIR, KLF9, GRAMD2B, MS4A3, CNOT4, RPA3, CDKN1C, EIF2S3, ENPP4, FKBP1B, GNAQ, MDFIC, DDR2, PEX2, TRPS1, ENPP2, TPPP3, ADGRL2, CFH,
CDKN2C, RASA4, PRDX2, LOC283683, CLC, RCAN1, ANXA1, MACROH2A1, CTSG, RPL39L, AMD1, ALAD, CRABP2, DOK5, CHD7, BLNK, MBD2, CTSV, RNASE2, CD200, LRRC17, COL14A1, ENO2, GINS2, FKBP5,
AK4, NFASC, CPE, PCOLCE2, DLEU1, PPP6C, NHERF1, VCAN, NUSAP1, RTN3, FXYD2, CETN2, TPGS2, RCAN2, RAB11A, HIGD1A, SNRNP25, HHEX, UCP2, LYZ, RHOBTB3, TJP2, PLEKHB1, PAIP2B, ARB2A,
NME1, AHCY, CENPX, LSM3, SLC3A1, UBE2E3, PPA2, PLCB1, NDRG1, RAPGEF5, SH3YL1, FOXG1, S100A8, SLC15A2, QDPR, LCMT2, PGCKA1, SYNGR3, PCLAF, FLRT3, MANSC1, EPB41L1, SOSTDC1, CA12, ATP8A1,
RFC4, SLC39A4, MAGEF1, PCP4, SYT1, SEC11A, COPS5, LMO3, PRKACB, ADAMTS1, FZD4, TOX, KAZN, H2AC8, COX5A, YWHAH, DHRS9, TSPAN5, PNMA8A, IRAK3, GUCY1B1, CDC20, PCNA, DCXR, ARHGEF40,
ADIRF, GOLGA8H, CEP70, TSPAN1, SSX2IP, EAPP, ADD3, ZFAND1, MID1IP1, POLE3, COMMD10, AGTR1, SLC6A8, CRIP2, SCGB2A1, GPR37, NR1D2, H2AX, CAPZA2, EPCAM, FBP1, PLOD2, PTBP3, PGAM1, ADK

Decreased expression (249):
RPS4Y1, NVL, BCHE, IFI27, AIM2, CXCL13, LUM, SCUBE2, IL7R, WASHC4, IFI44L, TMEM158, CXCL10, AZGP1, ISG15, DNAJA3, IFI6, COL11A1, CCL5, DEGS1, SLC1A1, MX1, LGALS3BP, LRRC15, MLPH,
GAPDH, CTH, CCL20, NELL2, PACSIN2, CCL4, MMP11, OAS1, TNFRSF10B, DSP, MICAL2, SERPINF1, CAPN2, CHAC1, PIEZO1, APOD, NKG7, SRD5A1, IKBKE, CTSK, ISLR, GZMK, MVP, NBL1, MMP1,
SLC39A14, SPRED2, HLA-DPA1, CSTB, A2M, GBP1, COL10A1, HPGD, COG7, DHRS2, BRCA1, TARP, POPDC3, DES, SIRT3, ACADVL, FUS, RGS20, RUNX3, RELB, TIMP3, WDR26, SPON2, MT1M, MYBPC1,
NOTCH2NLA, SLAMF7, CNPY3, XAF1, MSMB, YBX3, STK10, SPARCL1, GNG12, KLK3, SFRP4, CXCL9, KLK2, TNFSF4, CYP3A5, IL32, COL7A1, LAMB3, IRS2, IL2RB, PYCARD, HMOX1, DNAJC12, PARP12, GNMT,
FKBP11, SLC22A1, TIMP1, CALML5, ABCF1, PLEK2, USP18, MBD1, BPHL, TRIM22, C1QA, IGFBP1, IRF7, CXCL11, CLGN, KCNN2, USP47, CRISPLD2, CD8A, IFI35, ST8SIA1, GPR137B, LBH, RGS16, GZMA,
CDC34, PTPRE, PAGE4, RAMP1, DUSP5, FAM114A1, IRF9, TENT4A, ACSL5, UBB, DSC1, HECA, KRT14, COL15A1, KLRK1, POSTN, ABCC3, CXCR4, XCL1, PFKM, WT1, SPG7, NBPF10, ANXA6, MTUS1,
EIF1AY, CD55, TNFRSF9, TM9SF3, C1QB, HOPX, CD320, LYST, FHIP2B, KDM5D, IFI44, OAS2, DCHS1, ATP10B, CTSE, NR0B1, SPINK1, RABEP2, EGR2, RBM26, C3AR1, ADAMDEC1, PRR5, RETREG3, SLC38A2,
SLC22A3, FBXO28, TGFB3, CKM, ZDHHC6, IL1RAP, DENND2B, SCO2, ATOX1, ARHGEF10, HDLBP, PAPOLA, CELF1, ASPN, MLANA, RSAD2, IER2, ZC3H11A, TPST1, TRIO, COPS7A, ZNF593, HLA-F, CEL, EFNA1,
HERC5, CLCN7, CCND2, PARN, IRS1, METRN, RGS1, NPTX2, ANXA10, PLOD1, MOXD1, TAPBP, RNF128, HLA-DQA1, MPDZ, TMPRSS2, CMTR1, CLDN1, SLC7A11, SEMA5A, ATF3, TNFRSF21, CITED1, PTCH1, PMEPA1,
NXF3, PCDH17, KLC1, RADX, WARS1, RAP2A, CD81, OAS3, TNFSF10, CYP7A1, SFTPA2, HAL, QPCT, EIF3B, HOXB13, ACP3, DCT, LAMA4, CEBPB, CNIH4, PHLDA2, DDX3Y, PGGHG, CD2

Gene set: LCP2
lymphocyte cytosolic protein 2 (SH2 domain containing leukocyte protein of 76kDa). SLP-76 was originally identified as a substrate of the ZAP-70 protein tyrosine kinase following T cell receptor (TCR) ligation in the leukemic T cell line Jurkat. The SLP-76 locus has been localized to human chromosome 5q33 and the gene structure has been partially characterized in mice. The human and murine cDNAs both encode 533 amino acid proteins that are 72% identical and comprised of three modular domains. The NH2-terminus contains an acidic region that includes a PEST domain and several tyrosine residues which are phosphorylated following TCR ligation. SLP-76 also contains a central proline-rich domain and a COOH-terminal SH2 domain. A number of additional proteins have been identified that associate with SLP-76 both constitutively and inducibly following receptor ligation, supporting the notion that SLP-76 functions as an adaptor or scaffold protein. Studies using SLP-76 deficient T cell lines or mice have provided strong evidence that SLP-76 plays a positive role in promoting T cell development and activation as well as mast cell and platelet function. [provided by RefSeq, Jul 2008] (NCBI Entrez Gene Database, 3937)
Link: https://ncbi.nlm.nih.gov/gene/3937
